Gene list: Profilings Parp1 Parp2 Pharmaceutical GSE114273 2
Species: Homo sapiens
Database: Enrichr library RNAseq Automatic GEO Signatures Human
Study: GSE114273
Set type: genes differentially expressed between conditions of a GEO RNA-seq study

Up-regulated or higher (250):
FBXO22, GASK1B, CLDN12, EEF2, TP53I11, NOS3, ABCG1, EEPD1, CEP250, SDC3, RPL37A, SQOR, SPATA18, SYT7, BCAM, EEF1G, APOBEC3B, SACK1A, FAXDC2, EPS8L2, SERPINB5, HLA-C, NOP53, TPP1, FN1,
CD63, NINJ1, MT-ND4, GLS2, SQSTM1, RPSA, CCNG2, CDIP1, TM7SF3, SESN3, KITLG, AC255361.1, FOLH1, FRMPD2, MMP16, ABCA2, MT-ND2, FBXO2, IGFBP2, STEAP2, PROCR, ASTN2, DCP1B, PIDD1, NTPCR,
RFX5, LAMP2, GAMT, GNPDA1, AEN, LPP, RPLP0, MXD4, OPTN, GADD45A, LIMK2, RPS2, TNFSF15, RPS20, SLC25A6, PLEKHB1, FTH1, MT-CO3, LRP10, EIF3L, SESN1, APOD, SEPTIN9, FLNA, RDH11,
GABARAP, S1PR3, ENC1, RPS28, FTL, MT-CO1, CYFIP2, TTYH3, CAMK2N1, RPL29, MAST4, SLFN5, PLK3, INKA2, PSD3, CAPN1, TMEFF2, PLK2, ARSA, ATP1A1, PIK3R2, NOTCH1, LETMD1, EIF3D, GDF15,
RPL4, ALDH1A3, CDKN1A, FLCN, LAMB2, LGALS8, RPS3A, BLNK, TAP1, JUND, NEBL, FDXR, RETSAT, KLHL24, MAN2B1, CREG1, RPS19, TP53I3, GPX1, SUSD6, RNF19B, SESN2, PRUNE2, FAS, LGALS3BP,
CDC50A, SNX1, LCP1, ISYNA1, ASS1, TMEM144, RRM2B, SMIM10L2A, TP53INP1, MDM2, GABARAPL1, SULF2, CEL, BAIAP2L1, RPL12, NIPSNAP3A, PIK3IP1, ADRA2A, JAG1, CDT1, RPS27L, RPL10A, EPHX1, RPS17, APLP1,
XPC, TNFRSF10D, TM7SF2, SIPA1L2, TRIAP1, BAX, TNFRSF19, RINL, FAM111A, ACKR3, EEF1A1, LMNA, CDC14A, ELF3, PLPP2, HSPA4L, YBX3, HLA-B, PTPRU, MMD, RPS8, GPNMB, AMACR, RPL7A, PPM1D,
NOTCH3, MTND1P23, PITPNM1, UBE2H, RPS18, SH3GLB2, TIGAR, AMZ2, LIF, RALGDS, RPS6, ACAT1, RPL13, DYNC1H1, ISCU, AP000769.1, ACADVL, COL6A1, MAGEA2B, TRIP10, ABTB2, LITAF, ARG2, FOXO3, RPL18A,
RP11-611O2.3, RPS3, LRP1, PFKM, MT-CO2, BP-21264C1.1, PLXNB2, DIO3, EIF4A2, IER5, RPL17, DRAM1, ANXA4, GRB10, PLEKHH1, ZMAT3, COL4A5, FKBP10, MTRNR2L1, CBFA2T2, CIRBP, GLUL, KANK3, RPS4X, RACK1,
SDC1, BTG2, MT-CYB, BTG3, AC010970.2, NADSYN1, PCNA, PRAC1, UGT2B17, RPL13A, PSAP, GALNT10, MIMS2, PIK3R3, MMP24OS, BBC3, FXYD3, MT-ND4L, SLC30A4, PHLDA3, DDB2, CCNG1, SNX18P3, F11R, RPL3

Down-regulated or lower (250):
ACLY, ACSL3, ADM2, AHSA1, AJUBA, ALDOA, ALYREF, ANLN, ANP32B, ARF1, ARHGAP11A, ARHGEF39, ARL6IP1, ASNS, ASPH, ASPM, ATAD2, ATAD3B, ATF4, ATF5, AURKA, AURKB, BIRC5, BUB1, BUB1B,
CACYBP, CADPS2, CALM2, CANT1, CARS1, CCNA2, CCNB1, CCNB2, CDC20, CDC25B, CDC27, CDCA2, CDCA3, CDCA8, CDK2AP2, CDKN2C, CDKN3, CEBPG, CENPA, CENPE, CENPF, CEP55, CHAC1, CHRNA2, CKAP2,
CKAP5, CKS2, COXFA4L2, CREB3L2, CREB3L4, DAZAP1, DDX39A, DEPDC1, DEPDC1B, DHCR24, DHCR7, DHRS2, DHX15, DLGAP5, DNAJA1, DNAJC10, ECT2, EFNB2, EIF4EBP1, EIF4G1, EIF5A, ENO1, ERH, FADS2, FKBP4,
FOXM1, FUS, G2E3, G3BP1, GALNT7, GARS1, GPSM2, GPT2, GTSE1, H1-0, H1-10, H1-2, H2AC6, H2AX, H2AZ1, H2BC11, H2BC12, H3-3B, HERPUD1, HJURP, HMGB2, HMGCS1, HMGN2, HMMR, HNRNPA2B1,
HNRNPC, HNRNPD, HNRNPM, HNRNPU, HSP90AA1, HSP90B1, HSPA13, HSPA1B, HSPA5, HSPA8, HSPH1, HYOU1, IARS1, IDH1, IMPDH1, INCENP, INSIG1, KDELR2, KIF11, KIF14, KIF20A, KIF20B, KIF23, KIF2C, KIF4A,
KLK3, KMT5A, KNL1, KNSTRN, KPNA2, LBR, LDHA, LEO1, LMNB1, LMNB2, LRRC59, MAGEA2, MAK16, MAL2, MARS1, MAT2A, MAZ, MBD3, MCM6, MKI67, MTDH, MTHFD2, MYBL2, MYDGF, MYO1B,
NCAPD2, NCAPG, NCOA5, NDC80, NEK2, NOC2L, NOP16, NUCLEOLIN, NUSAP1, ODC1, PBK, PCK2, PDE3B, PDIA4, PEX10, PGAM5, PGK1, PGM3, PHGDH, PIF1, PLK1, PPFIA2, PRC1, PSAT1, PSMA7,
PSMD14, PSRC1, PTBP1, PTGES3, PTMA, PTTG1, RACGAP1, RAD21, RNF26, RUMY2, RUMY3, SACK1D, SAPCD2, SCARB1, SEC24D, SERP1, SF1, SFPQ, SGO2, SHCBP1, SLC1A5, SLC38A1, SLC38A2, SLC39A7, SLC3A2,
SLC7A1, SLC7A11, SLC7A5, SMC4, SPAG5, SPCS3, SPDL1, SRM, SRSF1, SRSF2, SRSF3, SSR1, SSRP1, STAG1, STC2, STIP1, STRA13, STT3A, SURF4, SYNCRIP, SYNGR2, TACC3, TARS1, TFRC, TIMM10,
TIMM13, TIMM44, TJP1, TM4SF1, TMED2, TMPO, TOMM40, TOP2A, TPX2, TRIB3, TRMT61A, TSC22D3, TSPAN13, TTK, TUBA1C, TUBB4B, TXNDC12, UAP1, UBE2C, UBE2S, UCHL5, XBP1, XPOT, YARS1, ZWINT
